Set: CA-64-LT35_0.01uM
Species: Homo sapiens
Database: Harmonizome dataset NIBR DRUG-seq U2OS MoA Box Gene Expression Profiles
Description: Dose=0.01uM, N-(3-bromo-4-methylphenyl)-4-(pyridin-4-ylmethyl)phthalazin-1-amine, VEGFR-2 (FLK-1/KDR) Inhibitors;Angiogenesis Inhibitors;Inhibitors of Signal Transduction Pathways targeting KDR (Novartis, 6918616)
Link: https://pubchem.ncbi.nlm.nih.gov/compound/6918616
Set type: drug perturbation
Association: gene-drug perturbation associations by differential expression of gene following drug perturbation
Measurement: gene expression by RNA-seq

Increased expression (11):
- FKBP1A (FKBP prolyl isomerase 1A)
- NDUFA11 (NADH:ubiquinone oxidoreductase subunit A11)
- MYL12B (myosin light chain 12B)
- C19orf33 (chromosome 19 open reading frame 33)
- FAU (FAU ubiquitin like and ribosomal protein S30 fusion)
- RPL37A (ribosomal protein L37a)
- PRRX2 (paired related homeobox 2)
- COX8A (cytochrome c oxidase subunit 8A)
- IL4I1 (interleukin 4 induced 1)
- EIF5AL1 (eukaryotic translation initiation factor 5A like 1)
- ATP5MC1 (ATP synthase membrane subunit c locus 1)

Decreased expression (3):
NMT2 RING1 ZMAT5
